# LJP007 HCC515 24H-motesanib-10

Organism: Homo sapiens
Source: Enrichr library LINCS L1000 Chem Pert
Set type: genes differentially expressed after treatment with a drug or compound
Resource: https://clue.io/

Up-regulated or higher (40):
HSPA8 WWTR1 VSIG4 MYO6 DDX3Y NETO2 SFTPA2 DKK1 HSPH1 HMGA2 RGS1 C1QB PRNP NPY VDAC1 H1-0 LYZ SOX9 POLR2I SYNM STX1A TM4SF1 MLF1 ABCG1 UGCG
TIPARP CCDC92 AMIGO2 TGFBI FOSL1 SUB1 RPS4Y1 SORBS1 KDM5D CTSL IL6ST C1QA LAMC2 ETS2 ODC1

Down-regulated or lower (43):
- FGG (fibrinogen gamma chain)
- FGB (fibrinogen beta chain)
- CASP1 (caspase 1)
- FGFR3 (fibroblast growth factor receptor 3)
- LEFTY1 (left-right determination factor 1)
- TF (transferrin)
- PLA2G2A (phospholipase A2 group IIA)
- SPINK2 (serine peptidase inhibitor Kazal type 2)
- MTUS1 (microtubule associated scaffold protein 1)
- CAPN1 (calpain 1)
- PARM1 (prostate androgen-regulated mucin-like protein 1)
- SFRP4 (secreted frizzled related protein 4)
- SCGB2A1 (secretoglobin family 2A member 1)
- ALB (albumin)
- WNT5A (Wnt family member 5A)
- ERAP2 (endoplasmic reticulum aminopeptidase 2)
- SEMA6A (semaphorin 6A)
- GLUL (glutamate-ammonia ligase)
- PTGER4 (prostaglandin E receptor 4)
- BCL6 (BCL6 transcription repressor)
- EMX2 (empty spiracles homeobox 2)
- IGL (immunoglobulin lambda locus)
- OLFM4 (olfactomedin 4)
- FDFT1 (farnesyl-diphosphate farnesyltransferase 1)
- INSIG1 (insulin induced gene 1)
- HILPDA (hypoxia inducible lipid droplet associated)
- ZFP36L2 (ZFP36 like 2 zinc finger CCCH-type)
- XIST (X inactive specific transcript)
- ASRGL1 (asparaginase and isoaspartyl peptidase 1)
- KRT19 (keratin 19)
- OSR2 (odd-skipped related transciption factor 2)
- SERINC5 (serine incorporator 5)
- CCNB1 (cyclin B1)
- SCGB1D2 (secretoglobin family 1D member 2)
- DHCR7 (7-dehydrocholesterol reductase)
- S100P (S100 calcium binding protein P)
- TKTL1 (transketolase like 1)
- IGFBP5 (insulin like growth factor binding protein 5)
- IGFBP7 (insulin like growth factor binding protein 7)
- TYRP1 (tyrosinase related protein 1)
- CX3CR1 (C-X3-C motif chemokine receptor 1)
- VCAN (versican)
- SCGB2A2 (secretoglobin family 2A member 2)
